# DDX52

Organism: Homo sapiens
Source: CM4AI KOLF21J CRISPRi Gene Perturbation Atlas, Harmonizome

Up-regulated genes (430):
CYP3A43, CIMIP5, RGN, CLINT1, LIFR, A1CF, HAX1, TIGD5, CDH20, SRFBP1, KYNU, ENPP3, DRC9, NKD2, C6orf47, EFCAB8, CRACDL, MEDAG, C4orf46, PTDSS2, SLC35C1, ZHX1, AQP1, ZNF699, DPF1,
KCNQ1, PRTFDC1, MTHFSD, EFHD1, CALHM2, KBTBD11, DENND6B, UFSP1, TAF15, RFNG, SDC2, MCRIP2, IMPDH2, P2RY8, TMEM266, KLC2, CCDC196, GGT1, ARID5A, HPDL, AOC2, H4C12, CAGE1, FBXO4, SLC16A11,
GHDC, HSD17B7, FDXACB1, SOWAHD, DUOX1, NSUN2, PIDD1, TMEM200B, NUP205, SMIM14, TNS2, GLIPR1L1, RCHY1, GBA2, PGAM2, OR2A12, IRAK4, LRRC4, FAM194C, MYOM2, CCL28, TFAP4, CDC42EP1, CAP2, SF3B4,
ARMC2, DNAJC11, LINS1, LTC4S, PHAF1, XKR9, COQ7, BATF3, CAMK2N2, H3C8, ZNF547, KIF12, SFTPD, EFEMP2, LOC124904542, NKRF, DLGAP5, GJD3, FBN1, CHST5, ECI1, UPB1, ZKSCAN7, WNT5B, CD200R1L,
IDO2, HDX, TM7SF2, KLK8, FSTL5, FOLR3, MARCKSL1, TBC1D9, SLC35A1, SPOCD1, ZNF324, SHKBP1, H2AC21, EGR1, PROM2, DNAH17, MEF2B, SMPD2, POMC, PROS1, IRF1, FAM181B, PLSCR2, EFNB2, ENO4,
DCAF4L1, MTMR10, ZNF140, SHCBP1L, BMP2, HSD17B2, RNF149, SCT, TMT1B, RBP7, POU2AF1, TRDN, PAPPA2, NOS3, NPIPA7, CATSPERE, SUPT4H1, FABP9, INPP4B, ATP6V0A4, ZNF763, MMP23B, C1QTNF2, RASL12, HHAT,
ENO3, ACVR2B, GABRG1, HDAC5, ZNF395, F13A1, XK, GTF2IRD2, HSD11B1, SMKR1, TESK1, NUAK2, USP24, GNA11, RAB9B, LDLRAD2, RIPOR1, SLC15A5, PPIB, LDB3, LCMT2, N4BP2L1, TYMP, AXIN2, KCNG2,
FGF18, ZNF804A, TUNAR, EFR3A, C5orf47, CFAP144, SCART1, ZBED8L, ALOX12, H4C9, SFXN3, PCIF1, ZNF416, KBTBD6, NUP160, NRSN2, SPINK8, VPS36, TRPV6, SAXO1, RFX4, SHISAL1, TUBGCP6, DTWD2, LRP3,
PHF19, SARS2, KLRB1, TMEM269, ZNF835, FIZ1, KLK11, TRPM2, TSHR, SMIM22, USP18, UGT3A1, MRPL15, P4HA3, ARHGEF35, CFD, RASGRP4, C10orf143, PER1, BMAL2, HSH2D, ATP8B2, NPAP1, FAM114A2, RDH5,
MICU3, SPATA18, EYS, ARSD, SNX5, VWA5B1, DKKL1, ANO1, TSPAN6, FKBP2, RPS6KA4, COLQ, FAM78A, GADD45G, ITGBL1, LY75, RAG2, ZBTB42, GYS1, BEST2, SLC4A10, TBC1D31, FAAH, HDAC6, CASK,
ZNF653, ADAT3, KISS1, WDR47, ISCA2, SMCO2, SHE, OR2A42, PTPN3, ERF, CCDC81, SLC17A6, RASSF7, PHTF1, PRRC2B, CCDC149, ANXA3, GBA1, MRPL37, RSRC1, FOS, C1orf94, NPIPB6, NEK11, PCDH9,
FAM131A, SEMA5A, HDAC11, MERTK, RAPGEF3, SYNDIG1L, TRIM32, KCNC1, ACHE, GARIN5A, APOC2, NBPF14, MYRFL, SV2C, PPT2, CDH8, THEMIS2, LMLN, NENF, PSMB3, GRM5, DNAAF5, LYPLA2, MAP3K19, CMTR1,
C2orf42, PRRG3, NPR3, TRIM73, LATS2, MAN2A2, ZFP69B, GFRA1, ZNF410, FAM156A, PRSS35, GPRASP3, AOAH, GOLGA6L4, KLF3, NLRP7, LNX1, PI4KB, PRPF3, TMEM200A, PPARG, FAM47E, PHYHIP, SERPINE3, CCDC183,
FTCDNL1, ZNF583, SP8, BEST4, IL11RA, PRIMA1, PEX12, SLC66A1, PGF, F3, CDHR1, DSCAML1, POLR3F, PEX11B, NIPAL4, MEPE, ZNF263, MROH8, PRM1, MIXL1, CYP2J2, RGS16, HAPLN4, NAT1, AGRN,
F10, ACIN1, PCDHAC1, RAB27B, TSPEAR, NOXRED1, SERPINB9, ULK3, C4orf50, SEMA3C, PIK3R4, MOV10, WDR88, OVCH2, SCML1, GAS6, C19orf38, ITGB3BP, RAB3C, CXCL1, CTHRC1, CDC42BPG, NAP1L1, HRH3, ZNF141,
GSTM3, TERF1, SNRK, ZNF518B, ERCC2, NMD3, SMPD4, ISG20, NPIPA9, DYSF, PYY, CFAP46, DUSP9, CRIPTO3, C17orf78, BCO2, CFAP276, NUPR1, NKAIN4, PLIN1, TEX48, HEY1, BDKRB1, ZNF844, C1QTNF4,
AKR1E2, TOMM40L, LINGO3, PRR15L, ADAMTSL4, PPP1R3F, DNAJC10, SLC25A42, CPN1, GRK7, RAMAC, CFAP44, SH2D4A, RBM20, RIPK4, FCER1G, IGSF10, SRGAP2C, AKR1C3, LHX8, PCDHGA6, PDE6G, EPPK1, AFAP1L2, TMEM43,
RUNDC3A, B3GALNT1, PEDS1, B3GALT9, HARBI1
